GK01981
Homo sapiens, Enrichr library Proteomics Drug Atlas 2023

Set type: proteins whose abundance changes after treatment with a compound
Resource: https://www.nature.com/articles/s41587-022-01539-0

Up-regulated or higher (142):
DDX60L GALNT4 RASSF8 RPL36A PRAG1 SUPT7L TMPPE USP53 PAFAH1B2 ATXN7L3B NFE2L3 TET1 SNX15 ADGRF1 HYAL2 GDF15 PRR36 ZNRD2 TPPP SLC16A6 EIF4EBP2 NKIRAS2 ASAP3 DOLK AKIRIN2
TRAPPC6A E2F4 ARL6IP1 LAPTM4A ZNF22 RNF139 LZIC FAM219B PDE7A MBTD1 PEX5 KLHL22 HSPA8 HES1 CYB5D2 SMAD2 TIMM23B CPN1 HAS3 CDC42SE2 FGFBP1 TBP GOLGA4 NRBP2 FAM177A1
BRD8 HSPH1 ALDH1A3 PAK5 NR2F2 ADAT2 LSM10 ZNF566 SERPINC1 KLHL23 TMEM200A KMT2C PDIK1L N4BP2L2 NR3C1 CEP128 RNF19B ZNF557 ACSL6 POLR2K VCPKMT VIM STK40 ARHGAP42 CPE
CNEP1R1 HLA-F CASZ1 DTD2 USPL1 GAS2L1 F2R TRAPPC2L UBE2B OTUB2 MSANTD4 AREL1 IQCE NFE2L2 SLC30A7 ACTL8 ZC3HAV1 TERF1 ALKBH2 COX11 VCF1 UBE2A PDCD2 TREX1 MIDN
ID1 SH3YL1 PIP5K1C YIF1A FIZ1 NDEL1 CPAP ALKBH5 AP1S3 PWWP3B ZNF669 MYORG ABRACL ZNF274 RNF5 WWOX RNF13 SLC19A2 TCEANC2 ABHD18 CKM YIPF3 ALDH1A1 TSPAN31 EREG
PRRX2 TMEM231 PMFBP1 KMT2B TLCD3A SLC17A5 PLEKHA8 POLR1D DNAJC24 GID8 ST7 NUDT14 DNASE1L1 ZNF761 BBS4 TBX3 NFYB

Down-regulated or lower (144):
ABCB1, ABHD2, ADAMTS14, AHR, ALS2CL, APLP1, ARHGAP22, ARHGEF28, ARID5B, ARSK, ASIC1, ATF6, ATG4B, ATP2C2, B2M, BAG4, BBS1, BMP4, BMPR2, C2CD3, CALU, CAV1, CBFA2T2, CCNG1, CCNI,
CD58, CDK10, CHKB, CKS2, CLN3, CLU, CNTNAP1, CRIM1, CSNK1G3, CTDSP1, DNAH14, DNAH2, DNPEP, DOCK3, E2F8, EMC10, ERVK3-1, F13A1, F2, F8, FBXO44, FCHSD2, FKBP1A, FURIN, GALK2,
GAREM1, GLS, GLUL, GNG5, GON7, GRAMD2B, GREB1, GRN, H1-0, HEXIM1, HMGB2, HOXB7, IGFN1, JPT1, KIAA0232, KIAA0753, KIAA1958, KLK6, LGALSL, LIX1L, MAPK14, MAPK7, MAZ, MBNL2, MEAK7,
MTSS2, NAT9, NEK3, NOAZFP, NOP10, NOS1, OAF, OPTN, P3H2, PCSK6, PIP, PLCB4, PLEKHA3, POC1B, PPFIBP1, PPM1L, PPP1R26, PREX1, PRKCH, PRMT1, RASSF1, RGPD2, ROGDI, RPL14, RPL36AL,
RTN2, SAXO6, SDCBP, SERF2, SIAH2, SLC3A2, SON, SOX4, SP2, SPCS1, SRRD, STARD3NL, STK25, SULT1C2, SUMO2, SUPT4H1, TCOF1, TET3, TIMM17A, TINAGL1, TM2D3, TMEM135, TMEM97, TOB2, TRANK1,
TSPAN5, TSPAN9, TTLL4, UNC13A, UQCRQ, USB1, UST, VAV1, VMP1, XBP1, YAF2, YPEL5, ZBTB4, ZCCHC24, ZIC2, ZIC5, ZNF692, ZNF845, ZNF865
